Organism: Homo sapiens
Source: Harmonizome dataset LINCS L1000 CMAP CRISPR Knockout Consensus Signatures
Set type: gene perturbation
Association: gene-gene associations by differential expression of gene A following perturbation of gene B
Measurement: gene expression by L1000 assay

Increased expression (249):
PEG10, ABCC5, SLC7A5, GAPDH, SPRED2, WDR7, CHAC1, PFKL, SCG5, ASNS, LGALS3BP, ID3, EIF5A, ROBO1, GLS, EFNB2, TSPAN7, TUBB6, NARS1, RELB, PLVAP, STK10, NPTX2, DSC2, KLF5,
TARP, SCUBE2, LAMP3, SNAP25, SSBP2, GGH, NUDT9, CPA3, KRT14, GPM6B, IARS1, NTRK2, ZNF586, TGFBI, TIMM9, PACSIN2, QPRT, ABCC4, STAP2, MFAP3L, SOCS2, KRT6A, SIRT3, CRISP3, HEY1,
TAC1, FIS1, EIF1AY, TCEAL9, DNM1L, PON2, RCAN1, SPOCK2, FABP7, SARS1, CWH43, SLC12A2, TP53I3, EREG, ID1, RBM34, JCHAIN, RAB5B, SLC26A3, BMP2, PREPL, PENK, SERTAD2, CEACAM6, PLAGL1,
GNAS, SGCE, GARS1, AUTS2, H1-0, RGS20, GOLT1B, AVPI1, AOPEP, FKBP1B, PID1, HSPH1, MEN1, MBNL2, H2BC5, ARNT2, SLC25A14, RRS1, PIP5K1B, PRPF4, SLPI, CLCA2, FEZ1, PLEKHM1, IFI6,
CDC42EP3, BEX4, HOXB6, TIMP3, KCNK3, MAP1B, ARID4A, C2CD2, TNFSF13B, ADGRG2, PRUNE2, CLIP2, OLFM4, FGFR1, SLC26A2, SV2C, SERINC5, TARBP1, CLIC5, SEMA3C, CRYAB, AOC1, DDX42, LY6D, KRT5,
TRIB3, PGAP4, GPA33, ARF3, TM9SF3, SST, HPGD, ITGA4, GREM1, OGA, CSRP2, APOLD1, SCARB2, GALNT7, FGFBP1, CD52, GPC4, CD40, ARG1, KIF5C, BCL2A1, CALML5, IVNS1ABP, CEMIP, STK26,
SRD5A1, DKK3, S100P, SRC, AMPD3, ATF4, CRABP2, NEFH, UXS1, PRSS21, DYNC1I1, NLRP2, TTC3, SLC16A1, TMEM100, SIK1, KRT81, MEIS1, CLC, FOLR1, LAMC2, UROS, PYCARD, CTSG, CX3CL1,
MINPP1, COL9A2, FOXF1, ZBED2, HSPA9, BAHCC1, NETO2, MBOAT2, CASP2, C1QA, HSPA1A, SORL1, IVL, PSAT1, NPY, KRT16, COG7, TPD52, NGFR, NOTCH1, TTC19, DMXL2, NCDN, LRPPRC, IFIT5,
WAPL, S100A14, LYPD3, BIRC3, PCSK1, MTIF2, NDNF, FOSB, ACP5, MCM3AP, TLE4, NDRG4, MX1, SPRY4, SLC3A2, DLK1, TRIP12, RRM2, ATP10B, IRS2, ACKR1, HSPA12A, RNF125, KDM5D, EFR3A,
STK32B, SFTPD, AQP1, THBS1, RPS6KC1, KRT13, TCTN3, IARS2, LAPTM4B, SORT1, TFAP2A, BMP2K, KIFAP3, TIPARP, PFKM, TSC22D1, TUBA4A, SLC30A1, CHGB, H2BC21, SFN, ZG16, HNRNPH3, EGR2

Decreased expression (250):
TFPI, C3, TFF1, PSMD4, PCCB, CHEK2, PLOD2, SERPINA3, PSIP1, TMT1A, IGFBP1, LYZ, AKAP7, CLEC2B, PLK1, IDH2, ALDH3A2, DIO1, GSTA1, CXCL8, MARCKSL1, PLAAT3, MAFB, PLSCR4, AKR7A2,
SERPINF1, ADCY1, EFEMP1, THBS2, AK4, MAPT, GRB14, OPHN1, SPON2, SERPINA1, HOXC6, HS3ST1, ANPEP, TSPAN4, GUCY2C, STC1, CFH, S100A10, EFHD1, SCPEP1, ITM2A, NHERF1, CX3CR1, CAMK2N1, NNMT,
HS2ST1, RIN2, SPDEF, GLDC, SERPING1, CFI, PMP22, AGT, F2RL1, RNASET2, GMDS, TM4SF4, KRT15, PRKAR2B, CD14, SLC27A2, AKR7A3, ZCCHC24, PHACTR2, TESC, GATA3, SELENOP, EPS8, PODXL, TOB1,
ALDOA, LYN, PDGFRL, INSIG1, SGK1, PLAAT4, NHS, HNMT, MUC5AC, GATA6, FBP1, PRKD3, ALDH1A1, CDKN2C, CTSC, CDC25B, MCUB, CILP, DDAH1, CST3, TFF3, ELOVL2, LRP8, SKAP2, TIMM22,
VTCN1, F3, GLUL, TXLNA, IFI16, ACO1, DKFZP586I1420, THPO, MTMR11, AGR2, ACAT2, STEAP1, SPINT2, PPL, LOX, CLNS1A, SREBF1, PHYH, CES1, ALDH1L1, SCARB1, IRF8, MDFIC, GZMK, ECI1,
POSTN, MTUS1, F2R, GALNT3, DCPH1, CYBC1, AKR1A1, RGS13, IMPA2, CMTM6, LGALS4, RAMP1, CIB1, TOX3, RPA3, SORBS2, SELENBP1, SCGB2A2, EMP2, CDKN1C, FNDC3B, RPL39L, DPYSL3, RRAS2, HP,
ASRGL1, TOR4A, CERS2, EPCAM, MACROD1, RARRES1, ENPP1, LIMCH1, FNBP1L, SPA17, ZBTB16, CFB, WSB1, GREB1, CRK, ARHGAP29, CPVL, ASPN, AKR1C3, TSHR, KCNJ16, CP, ATP6V0E2, GCK, CLU,
ERAP2, NINJ1, PEX2, NFIB, MS4A6A, LACTB2, PLPPR1, GPR37, AEBP1, ECI2, ANXA10, NOTCH2NLA, C2, FPGS, PTGIS, ECHDC3, SERPINA5, LY86, IL33, RAB20, BIRC5, TCTN2, CEP43, IL6ST, ABCA8,
ASCL1, NELL1, ZC3HAV1, CLIC1, GTPBP8, CCDC69, UGT2B15, DHTKD1, CTSH, GSTM3, DUOX2, CCN5, SEL1L3, PLTP, PLEKHJ1, GADD45G, AQP5, CALB2, MT1H, GBP2, S100A8, NR2F2, CCR2, HERPUD1, STAT3,
PLS3, TMEM243, RNF128, RGS5, SLC6A8, DHCR24, LAMB1, LGALS13, UCP2, USP13, MT1X, FAF1, SMARCD3, PIH1D1, WFDC2, NIPSNAP2, EVL, TMSB15A, MNAT1, SALL1, CHST4, VCAN, FN1, CCNG2, CXCL9

Gene set: KDM8
lysine (K)-specific demethylase 8. This gene likely encodes a histone lysine demethylase. Studies of a similar protein in mouse indicate a potential role for this protein as a tumor suppressor. Alternatively spliced transcript variants have been described.[provided by RefSeq, Feb 2009] (NCBI Entrez Gene Database, 79831)
Link: https://ncbi.nlm.nih.gov/gene/79831
